Organism: Homo sapiens
Source: Enrichr library LINCS L1000 Chem Pert
Set type: genes differentially expressed after treatment with a drug or compound
Resource: https://clue.io/

Up-regulated or higher (19):
- PTPRC (protein tyrosine phosphatase receptor type C)
- CBLB (Cbl proto-oncogene B)
- TMEM109 (transmembrane protein 109)
- ALOX5AP (arachidonate 5-lipoxygenase activating protein)
- ALG8 (ALG8 alpha-1,3-glucosyltransferase)
- KRT31 (keratin 31)
- DICER1 (dicer 1, ribonuclease III)
- DPT (dermatopontin)
- IMPDH1 (inosine monophosphate dehydrogenase 1)
- NRG1 (neuregulin 1)
- DECR2 (2,4-dienoyl-CoA reductase 2)
- KIF22 (kinesin family member 22)
- IKZF1 (IKAROS family zinc finger 1)
- MCOLN1 (mucolipin TRP cation channel 1)
- EPN2 (epsin 2)
- ADD3 (adducin 3)
- ADCY9 (adenylate cyclase 9)
- LIMCH1 (LIM and calponin homology domains 1)
- BTF3P11 (basic transcription factor 3 pseudogene 11)

Down-regulated or lower (6):
- ADD3 (adducin 3)
- AHNAK (AHNAK nucleoprotein)
- APBB2 (amyloid beta precursor protein binding family B member 2)
- APRT (adenine phosphoribosyltransferase)
- BCL7A (BAF chromatin remodeling complex subunit BCL7A)
- CCHCR1 (coiled-coil alpha-helical rod protein 1)

Gene set: CPC005 MCF7 6H-pd 158780-10.0
